BRD-K51556300_-666_HA1E_6.0_h_10.0_um
Homo sapiens, Harmonizome dataset LINCS L1000 CMAP Signatures of Differentially Expressed Genes for Small Molecules

Set type: small molecule perturbation
Association: gene-small molecule associations by differential expression of gene following small molecule perturbation
Measurement: gene expression by L1000 assay

Increased expression (78):
- 1060P11.3
- ABHD2 (abhydrolase domain containing 2, acylglycerol lipase)
- ADH1B (alcohol dehydrogenase 1B (class I), beta polypeptide)
- AKAP12 (A-kinase anchoring protein 12)
- AOX1 (aldehyde oxidase 1)
- ASAP2 (ArfGAP with SH3 domain, ankyrin repeat and PH domain 2)
- C2CD2 (C2 calcium dependent domain containing 2)
- C3 (complement C3)
- CANX (calnexin)
- CD59 (CD59 molecule (CD59 blood group))
- CHST2 (carbohydrate sulfotransferase 2)
- CRIP1 (cysteine rich protein 1)
- CSRP2 (cysteine and glycine rich protein 2)
- CTH (cystathionine gamma-lyase)
- DCN (decorin)
- DDIT4 (DNA damage inducible transcript 4)
- EIF4G1 (eukaryotic translation initiation factor 4 gamma 1)
- EIF5A (eukaryotic translation initiation factor 5A)
- ELK3 (ETS transcription factor ELK3)
- F12 (coagulation factor XII)
- FKBP11 (FKBP prolyl isomerase 11)
- FOXD1 (forkhead box D1)
- G0S2 (G0/G1 switch 2)
- GGH (gamma-glutamyl hydrolase)
- GLS (glutaminase)
- GPX3 (glutathione peroxidase 3)
- HERPUD1 (homocysteine inducible ER protein with ubiquitin like domain 1)
- HMGCS1 (3-hydroxy-3-methylglutaryl-CoA synthase 1)
- HMOX1 (heme oxygenase 1)
- HSPA13 (heat shock protein family A (Hsp70) member 13)
- IFI30 (IFI30 lysosomal thiol reductase)
- IKZF1 (IKAROS family zinc finger 1)
- IL7R (interleukin 7 receptor)
- INSIG1 (insulin induced gene 1)
- IQGAP1 (IQ motif containing GTPase activating protein 1)
- KIF14 (kinesin family member 14)
- KLF2 (KLF transcription factor 2)
- LDLR (low density lipoprotein receptor)
- LEF1 (lymphoid enhancer binding factor 1)
- LEPR (leptin receptor)
- LPL (lipoprotein lipase)
- MGLL (monoglyceride lipase)
- MSMO1 (methylsterol monooxygenase 1)
- MT1H (metallothionein 1H)
- MT1X (metallothionein 1X)
- MT2A (metallothionein 2A)
- MTSS1 (MTSS I-BAR domain containing 1)
- NEAT1 (nuclear paraspeckle assembly transcript 1)
- NRIP1 (nuclear receptor interacting protein 1)
- PAICS (phosphoribosylaminoimidazole carboxylase and phosphoribosylaminoimidazolesuccinocarboxamide synthase)
- PDGFC (platelet derived growth factor C)
- PGGHG (protein-glucosylgalactosylhydroxylysine glucosidase)
- PHLDA1 (pleckstrin homology like domain family A member 1)
- PRR7 (proline rich 7, synaptic)
- PSMD2 (proteasome 26S subunit ubiquitin receptor, non-ATPase 2)
- S100A10 (S100 calcium binding protein A10)
- S100A8 (S100 calcium binding protein A8)
- SCD (stearoyl-CoA desaturase)
- SCN3A (sodium voltage-gated channel alpha subunit 3)
- SELL (selectin L)
- SGCE (sarcoglycan epsilon)
- SLC26A2 (solute carrier family 26 member 2)
- SLC35A3 (solute carrier family 35 member A3)
- SPP1 (secreted phosphoprotein 1)
- SPTBN1 (spectrin beta, non-erythrocytic 1)
- SQLE (squalene epoxidase)
- SRPX (sushi repeat containing protein X-linked)
- STK10 (serine/threonine kinase 10)
- SYT11 (synaptotagmin 11)
- TFPI (tissue factor pathway inhibitor)
- TIMP4 (TIMP metallopeptidase inhibitor 4)
- TLR4 (toll like receptor 4)
- TM4SF1 (transmembrane 4 L six family member 1)
- TMEM100 (transmembrane protein 100)
- TSPAN8 (tetraspanin 8)
- UCHL1 (ubiquitin C-terminal hydrolase L1)
- XBP1 (X-box binding protein 1)
- ZIC1 (Zic family zinc finger 1)

Decreased expression (29):
SERPINF1, ACTG2, COL4A6, PLPP3, CPE, MMP13, ACP3, BID, AUTS2, IRAG2, COL4A5, PBX1, ID1, CKB, CYP4B1, RGS5, DES, HOXA5, GAL, MEIS2, GJA1, DKFZP586I1420, ADGRG6, DIO2, ENPP2,
CLEC2B, RGCC, TMEM87A, NEBL
